# Glycyrrhizic acid_NCI-H596

Organism: Homo sapiens
Source: Harmonizome dataset Tahoe Therapeutics Tahoe 100M Perturbation Atlas
Set type: drug perturbation
Association: gene-drug perturbation associations by differential expression of gene following drug perturbation
Measurement: gene expression by RNA-seq

Glycyrrhizic acid perturbation in NCI-H596 cell line (Tahoe Therapeutics)

Increased expression (30):
PABPC1, KMT2E, GAPDH, PTMA, FTH1, TNPO1, HSP90AA1, ZNF292, NAMPT, YWHAZ, RBPJ, ANXA2, PRRC2C, ERO1A, P4HB, RTN4, PGK1, LDHA, UBC, SERPINE1, EFNA5, MT2A, ACTG1, ENO1, RPS6,
NDRG1, RPS3, DSCAM, RPL23, ELL2

Decreased expression (27):
HERC4, COL5A2, RIGI, JMJD1C, GBE1, AKAP12, NF1, MMAB, TMSB10, ASPH, PKM, STC1, ITGB1, VIM, FN1, HSPA5, IMMP2L, DST, GPC6, HSP90B1, TPT1, FNDC3B, TRIO, B2M, ZBTB20,
AHNAK, RUNX1
